# PCYT2

Organism: Homo sapiens
Source: Harmonizome dataset CM4AI KOLF21J CRISPRi Gene Perturbation Atlas
Set type: gene perturbation
Association: gene-gene perturbation associations by differential expression of gene A following perturbation of gene B
Measurement: gene expression by RNA-seq

phosphate cytidylyltransferase 2, ethanolamine. This gene encodes an enzyme that catalyzes the formation of CDP-ethanolamine from CTP and phosphoethanolamine in the Kennedy pathway of phospholipid synthesis. Alternative splicing results in multiple transcript variants. [provided by RefSeq, May 2010] (NCBI Entrez Gene Database, 5833)

Increased expression (233):
SIX1, HES3, OSGIN1, TOMM20L, CASP4, SYNPO2L, CCNB3, CCL5, MUC5B, XCL1, OLFM4, RAX, PRELP, COX4I2, TMPRSS11E, SOX1, ZACN, PARP3, NR1H4, SLC6A3, SERPINA11, PPBP, NCMAP, GABRA6, CIITA,
TAS2R10, PRDM13, MYO16, AIPL1, CSNK2A3, OIT3, NCR2, PNLDC1, BTBD16, SMCO3, HBM, LRRC61, TNFRSF9, FSCN2, GMFG, PAM16, CRIP2, NEUROG2, DPPA3, KIF2B, OC90, HIPK4, DSPP, SPMAP1, ALPG,
VSIR, DDC, PCDHGA9, OTOF, BGN, RAG1, SAPCD1, TYROBP, TRPC7, CCDC198, CLXN, THSD8, PPIAL4H, DEFB109B, LOC124906010, H3C13, TEX13D, SEPTIN12, H2BW2, DIPK1C, CFAP119, CXCL13, SIM1, DAO, VSX2,
CHRD, TNFRSF17, NXPE1, TUBA3D, TUBA3C, CATSPERT, IL36G, FPR1, PSAPL1, LIX1, PCP4L1, ABCA8, PRDM7, ASIC3, GDF6, GLIPR1L2, S100G, CCR8, CCR4, HSPB6, RAET1G, CPZ, SLC6A17, KCNF1, NPHS2,
CBX8, IL36R, EMP1, APBB1IP, KCNN4, VWA7, MS4A2, GOLGA6C, MKRN3, DRD2, FNDC9, LRRC43, ARHGAP20, LCT, CDC20B, GSTT2B, RSPH10B2, CLRN2, PKHD1L1, RHCG, IL19, PCDHA13, CXorf58, EOMES, NPY2R,
TMEM255A, SLC17A3, GJC2, GOLGA8T, CCDC178, LRRC24, CFP, PCDH20, DDI1, SPATA9, CRYBA1, SCUBE2, SCNN1D, HTR1B, SLC6A20, ATP10B, CDH22, LGALS14, PCDHAC1, PCDHGB5, LST1, NLRP6, ABCA10, FOXG1, ACSM1,
ECM1, TAS2R43, ACKR2, ERP27, FOXP3, TUBAL3, CGA, NUTM2F, DMTN, CMTM2, PDCD1, PRSS55, NEUROD2, CMTM5, PRSS57, NEUROD1, TBC1D28, RALGAPA2, GHR, DKK2, FGF2, SCAMP5, SLC22A6, WDR36, IFITM3,
SLC3A1, COPE, DNHD1, PLEKHG4, KCTD2, NOCT, CHDH, SOX3, RPL39L, ARID4B, GK, PDLIM3, SCML2, PZP, RUMY3, CRHR1, CCNK, CHST5, IFT57, OGG1, NAT1, ZNF33B, COL4A3, STK11IP, SAV1,
DDX47, GPX2, ARHGDIG, CTIF, POLM, CDK7, ZDHHC20, CYP51A1, DNAJC8, SCOC, IARS1, SLC25A51, AFAP1L2, ZFP69, FMNL3, TECPR1, MANBA, PCCA, CFAP70, GLTP, LUC7L2, CDO1, RET, ZNF219, BOD1,
FEZ2, PCMTD1, MIPOL1, PBRM1, ZDHHC9, HERC5, FAM227B, TIMM50

Decreased expression (100):
CHRNG, GMPR, KCNH4, CHAD, NOS2, CARD6, HS3ST6, LGSN, ACSL5, GUCY2D, NPNT, HGD, PKD1L1, SACK1E, ADAMTSL5, CCDC144A, PTPRQ, PGBD4, IRF8, RAB40A, TRIM54, SPMIP8, PIERCE2, MAP10, PLA2G5,
IFT70A, LINC02762, SBSPON, CLEC4G, ITGAL, MYOCOS, MCHR1, ZNF773, TMEM200B, TULP2, CREB3L2, C1QTNF6, PITPNM1, DHRS4, RAB28, ZNF502, SIRAL2, NAGS, ZMYM3, DENND2D, ASAP1, IGSF21, RUFY2, COMMD1, TP53I11,
SLC25A46, MAP3K6, PLAC1, SHISAL2A, DNAJC21, HELZ2, TATDN1, JAG2, COL15A1, GSTM2, CHRNB4, RAP2B, BRD3, CRELD1, DCTN1, TNNI3K, DNAJC12, TSPAN3, SLC35A3, LFNG, BSN, NAE1, RBMS3, RAD17, HOGA1,
TMEM255B, LCMT2, DRC11, LAMA3, MED15, SARNP, SMUG1, PDIA3, SLC2A10, NFKBIZ, ZNF514, CDC42EP1, NCAPG2, TMED7, ARHGEF40, NTMT1, TSPYL4, XPA, LRP10, PSAT1, PGBD2, CENPF, WAC, RING1, CPNE4
